# Wildtype Phospho1 Brown Fat GSE129020 1

Organism: Mus musculus
Source: Enrichr library RNAseq Automatic GEO Signatures Mouse
Set type: genes differentially expressed between conditions of a GEO RNA-seq study

Up-regulated or higher (250):
Fbl, Coa4, Ccnd1, Tmem88, Sco2, Cxcl16, Apln, Crip2, Gm8885, Ackr1, Dusp1, N4bp3, Serpinb10, Lsm7, Gm10132, Ppib, Bace2, Rrp9, Nherf1, Tm4sf1, Commd5, Rnd2, Lsm2, 2200002D01Rik, Shisa5,
Taf10, Cytl1, Tmsb10, Nrarp, Emc10, Rps15a, Ndufa11, Dbn1, Fscn1, Myl9, Rpl17-ps8, Cltb, Hba-a1, Traf4, Apod, Ramp3, Cox4i2, Rmnd5b, Uqcc2, Tbrg1, Clic1, Dynll1, GM42742, Slc10a3, Tgfb1i1,
Actr3-ps, Borcs5, Mtmr11, Rasip1, Ube2l6, Vat1, Bysl, Egfl8, Fblim1, Rem1, Gm5931, Vps37b, Mrpl33, Nr2c2ap, Orai1, Mrpl54, Plekhb1, Tlnrd1, Il18bp, Pola2, Tmsb10b, Ppp1r18, Noc4l, Gm3508, Vamp8,
Txn2, Aqp1, Ncbp2as2, Ndufc1, Acta2, B4galt3, Kti12, Gm11868, Cish, Rpl34, Gm9755, Tcf3, Tmem204, Srm, Polr1h, Tubb5, Trmt112, Cnn3, Eif4a-ps4, Bub3, Dbp, Rps28, Naxe, Drg1, Tuba1a,
Ecscr, Pgpep1, Gm10709, Plscr3, S100a6, Ifitm3, Dstn, Get3, Upp1, Serpinb6a, Rps20, Nherf2, Ly6a, Card19, Fkbp1b, Sf3b6, Gm7336, Gm8420, Timm50, Ciao2b, Zyx, Cmtm3, Tinagl1, S1pr2, Ppp1r11,
Ppif, Tlcd3a, Ifitm2, Cd38, Tmem41a, Exosc6, Rpl10a, S1pr1, Prmt1, Gm4202, Cx3cl1, Pgf, AI846148, Ppp1ccb, Chchd10, Cd34, Sgk1, Fxn, Ly6c2, Tead2, Hdhd3, Trim47, Praf2, Mcm5, Jund,
Hras, Bcl6b, Alyref, Ly6c1, Ppan, Csrp1, Emd, Cox7a1, Tagln2, Grwd1, Mrpl27-ps, Mall, Ehd1, Tspan7, Icam1, Gm4996, Klhdc3, Aimp2, Sh3bgrl3, Tubb4b, Anxa2, Arhgdia, Cmtm5, Clcn7, Svopl,
Nectin2, Ccdc57, Pear1, Gm13461, Tusc2, Lars2, Gm5292, Ints15, Gprc5a, Nbdy, Gngt2, Ncoa4-ps, Pdf, Renbp, Lrrc3b, Ercc1, Snrpc, Tbcb, Atf5, Coa3, Prcp, Ywhah, Gm15772, Tnfaip8l1, Pnp,
Rpl27, Gng11, Gm6166, Mtx1, Pdlim7, Cdc42ep2, Manf, Myl12a, Rpl39, Commd2, Acvrl1, Plpp1, Ndufs7, Anxa7, Tspan5, Actg-ps1, Aprt, Fkbp1a, Pdlim1, Mrpl52, Tuba1b, Ndufb2, Ccdc167, Lyz2, S100a4,
Bcl2l1, GM10038, Vwa1, Mgp, Cthrc1, Gm8494, Erf, Fxyd5, Trmo, Fam43a, Rps17, Cdipt, Mrpl23, Slamf8, Phospho1, S100a10, Hey1, Gm14094, Cfl1, Rps12-ps3, Ostc, Hbb-bt, Smox, Chrnb1, Rbp1

Down-regulated or lower (250):
2210418O10Rik 2610008E11Rik 2610021A01Rik Abca1 Abca8b Abcd2 Acbd5 Acvr1c Adam9 Adamts5 Agtpbp1 Ahr AI314180 AI987944 Akap11 Amotl2 Angpt1 Arhgap12 Ascc3 Asph Atp11c Avl9 B3galt2 BC003331 Bche
Bclaf1 Bltp3b Bmpr2 Cavin2 Ccdc85a Ccser2 Cd2ap Cdc27 Celf2 Cep85l Cers6 Cfb Chm Chml Chrdl1 Cirsr Clock Cp Cpeb4 Cped1 Crebrf Cul3 Cul5 Cwc27 D3Ertd751e
Dbt Ddx6 Dennd4c Dhx9 Dio2 Dmtf1 Dmxl1 Dnm1l Dnttip2 Dock11 Dpyd Ell2 Eps15 Erbin Etaa1 Etv3 Fam13a Fam199x Fcho2 Fgd4 Fgf2 Fktn Fmr1 Fndc3a Fnip1
Gbp6 Ghr Glb1l2 Glce Gm14681 Gm3604 Gm45062 Gm4631 Hipk3 Cpd Hsf3 Hspd1-ps4 Htatsf1 Hycc2 Ibtk Ide Ifih1 Ift74 Igf1 Iigp1 Jade1 Jrkl Kdm7a Kmt5b Krr1
Lamb1 Larp4 Lifr Lpar4 Lpgat1 Lrrc58 Mbnl1 Mbnl2 Mbtd1 Med13 Mef2a Megf9 Met Mia2 Mib1 Mindy2 Mme Mpdz Mpp7 Mtif2 Mtrex Napepld Nbeal1 Nbr1 Nedd4
Nr3c1 Nr3c2 Nrip1 Nufip2 Opa1 Osbpl8 Pals1 Paxbp1 Pcmtd1 Pdgfd Pds5a Phkb Phtf2 Pibf1 Pik3ca Pkn2 Pms1 Pnpla8 Ppm1k Ppp3ca Ppp4r3b Prex2 Prkdc Prpf39 Psd3
Psg16 Psme4 Pten Ptpn4 Rbl2 Rictor Rin2 Rnf6 Ro60 Rora Rsbn1 Rsrc2 Rufy2 Sacs Scd2 Scn7a Sec63 Secisbp2l Senp6 Serpina3n Sf3b1 Shprh Slc16a12 Slf2 Smc5
Socs4 Sorbs1 Sowahc Sp3 Spag9 Ssb Stag1 Stag2 Suz12 Taok1 Tasor Tax1bp1 Tbc1d8b Tcf12 Thrb Tiparp Tjp1 Tlk2 Tlr3 Tmed5 Tnks2 Togaram1 Top2b Trappc8 Trf
Trim33 Trip12 Trpm7 Txlng Ube3a Ubr3 Usp32 Usp45 Usp47 Usp9x Vcpip1 Vldlr Wapl Wdr44 Wwp1 Yes1 Zbtb41 Zbtb43 Zfp148 Zfp160 Zfp189 Zfp229 Zfp397 Zfp51 Zfp518a
Zfp54 Zfp606 Zfp654 Zfp677 Zfp729a Zfp729b Zfp758 Zfp759 Zfp763 Zfp808 Zfp81 Zfp820 Zfp930 Zfp933 Zfp943 Zfp948 Zfp955a Zfp960 Zfp964 Zfp97 Zfp979 Zfp994 Zfyve16 Zhx1 Zranb2

Study: GSE129020
